Organism: Homo sapiens
Source: Enrichr library RNAseq Automatic GEO Signatures Human
Set type: genes differentially expressed between conditions of a GEO RNA-seq study

Up-regulated or higher (250):
ABCA1, ABCC10, ABHD8, AC007192.4, AC104534.3, ACBD4, ACHE, ACSL6, ADGRL1, ADGRL2, ADGRL3, ANKRD24, APBB3, APLP1, APOE, ARID3A, ARL2-SNX15, ARRDC4, ASAH1, ASPNAT, ATOSB, ATP6V0A1, ATP6V0B, ATP6V1G2, B3GAT3,
BASP1, BBOF1, BORCS5, BORCS7-ASMT, BRSK1, BRSK2, BTG2, C3orf18, CABCOCO1, CACNB2, CAMK2B, CASKIN1, CAVIN1, CBLN2, CCDC85A, CDK6, CDKN1A, CDYL2, CEND1, CERK, CFC1B, CGA, CH507-42P11.8, CHD5, CHPF,
CLSTN3, CNTN1, COL6A1, CPE, CTD-2207O23.10, CTSB, CTSD, CTSF, CYB5R1, DHRS1, DLG4, DOK6, DUSP10, DUSP4, DUSP8, ECEL1, EFNA3, EFNB2, EFNB3, EGFL7, EMC3, ENO2, EPHA7, F8A3, FBXO2,
FBXO44, FER1L4, FKBP8, FOXD4, FSCN1, FSD1, FSTL3, FURIN, GAA, GADD45G, GAN, GDF15, GDI1, GHDC, GLMP, GM2A, GNRHR2P1, GPR108, GPR3, GRM3, GULP1, HACD1, HAPLN4, HLA-B, HLA-C,
HLA-E, HSD11B1L, ICAM5, IFT172, IFT20, IGSF8, INHBA, IRF7, IRS2, ITM2C, JSRP1, KCNK15, KCP, KCTD13, KIAA0513, KIF1A, KIF5C, KLC3, KLF9, LAMA5, LAMB2, LIMK1, LRATD1, LRFN5, LRP1,
LRPAP1, LRRC24, LXN, MAGED1, MAN1A1, MAP3K12, MAP7D1, MAPK4, MAPRE3, MARK4, MBOAT7, MEIS3, MGAT3, MGAT4C, MIB2, MIEN1, MKNK2, MMP17, MORN3, MRAS, MRC2, MUC4, MXRA7, NAP1L3, NBEAL1,
NBL1, NCKAP5L, NICOL1, NOTCH3, NR4A1, NR4A2, NR4A3, NTNG2, OAT, OLFM2, P3H1, P4HTM, PBXIP1, PCSK1N, PDE4B, PDE4D, PDK4, PHLDA3, PIGQ, PITPNM1, PLD3, PLEKHB1, PLPP2, PNPLA6, PPP1R14BP3,
PPP2R5B, PPT2, PRAF2, PRICKLE4, PRSS56, PTGS2, RAB3A, RAB4B, RAB6B, RABAC1, RALYL, RASGRP2, REEP2, RFTN1, RGPD5, RHBDD2, RHOU, RMDN3, RNASEK, RNASEK-C17orf49, RND2, RNF150, RNF215, RORB, RP11-1035H13.3,
RP11-599B13.6, RPL36A-HNRNPH2, RPL9, RPS9, RRP12, SEMA3D, SEMA6A, SEMA6B, SEMA6D, SERHL2, SH3BP4, SIDT2, SLC16A3, SLC22A17, SLC26A11, SLC5A8, SLX1B, SMOC1, SNRPN, SNX22, SPAG4, ST3GAL2, SYNGR3, SYT11, TCEA2,
TECPR1, TENT5A, TMC4, TMED4, TMEM200B, TMEM59L, TMEM63B, TNK2, TPPP, TRAPPC14, TRAPPC5, TSPAN31, TTC13, TUBB4A, TXNIP, UBE2SP2, UNC119, UNC45A, UQCRFS1P1, VWA5A, WHRN, ZNF483, ZNFX1, ZNG1C, ZSCAN18

Down-regulated or lower (250):
AC011043.1 AC012314.1 AC012314.2 AC012314.3 AC012314.4 AC012314.5 AC012314.6 ACAT2 ACSM3 AFF1 AIF1L AKR1C3 ALB ALDH6A1 ANLN ANXA5 API5 ARHGAP11A ASB9 ASPM ATAD2 ATF5 B4GALT2 BIRC5 BLM
BRCA1 BUB1 BUB1B C12orf75 C1orf116 C2orf72 C5 CALD1 CCNA2 CCNB1 CCNB2 CD2AP CDC20 CDC42SE2 CDC45 CDC6 CDCA5 CDK1 CDK2 CENPE CENPF CENPH CENPU CEP55 CHDH
CHEK1 CIT CKAP2L CKS1B CLIP1 CLSPN CREB3L4 CRYBG1 CTDSPL CX3CL1 DAZAP2 DBI DDAH1 DDC DEK DEPDC1 DHCR24 DHCR7 DHFR DIAPH3 DLGAP5 DNAJC22 DPY19L3 DPYSL3 DTL
DUT EBP ECT2 ELL2 EPS15 ERBB3 ESCO2 ESRP1 FADS1 FADS2 FAM111B FANCI FAR2 FDFT1 FEN1 FGF13 FIGNL1 FOXM1 FUS FZD5 GGCT GINS1 GINS2 GINS3 GLUL
GNG12 GNPNAT1 GOLIM4 GTSE1 H1-0 HMGB1 HMGB2 HMGCS1 HMGCS2 HMGN2 HMGN5 HMMR HNRNPUL1 HOMER2 IDH1 IDI1 INSIG1 IPO8 IQGAP3 KANK2 KCTD15 KIF11 KIF14 KIF15 KIF20A
KIF2C KIF4A KIFC1 KNTC1 LDLR LIG1 LIN7A LMNB1 LPAR3 LSS MAGEA3 MARCKSL1 MCM10 MCM2 MCM3 MCM4 MCM5 MCM6 MDFIC MGST1 MID1IP1 MOB3B MT-ATP8 MTUS1 MYBL2
MYO1A MYO1D NCAPD2 NCAPG NCAPG2 NCAPH NDC80 NEK2 NEMP1 NET1 NHSL1 NKX3-1 NRM NUF2 NUSAP1 OAS3 PAXIP1 PBK PBLD PCNA PHGDH PHLDB2 PLK4 POGLUT3 POLE3
PRC1 PROSER1 PSD4 PTMS PTTG1 RAB27B RACGAP1 RAD23B RAD51 RAD51AP1 RBM47 RBMX RNASE4 RNF144B RP11-407N17.3 RP11-466H18.1 RP11-572P18.1 RP11-673C5.1 RP11-903H12.5 RPL41P2 RPS28P7 RRM1 RTKN2 SCD SFN
SLC11A2 SLC25A23 SLC2A12 SLC43A3 SLC7A2 SMC2 SMG7 SOX9 SPAG5 SPCS3 SPINK1 SQLE SREBF1 SREBF2 ST6GAL1 STARD4 STMN1 STOM SYK TCF19 TEAD2 TIMELESS TJP2 TMEM97 TMPO
TMSB10 TNS3 TOM1L1 TOP2A TPX2 TRIM14 TRIM24 TRIP13 TSKU TSPAN8 TTK TUBA1B TUBB TYMS UBE2C UBXN2B UHRF1 VIL1 WDHD1 WDR76 WDR83OS ZNF367 ZNF395 ZWILCH ZWINT

Set: Canonical Non-Canonical Roles Variant GSE94013 4
Study: GSE94013
